Cell essential genes in an FBXW7 mutant background in MCF-10A, Mutation: FBXW7 (ETG55294) del
Homo sapiens, BioGRID ORCS

Authors screened for genes that were synthetic lethal with an FBXW7 mutant (FBXW7-17) upon KO|FBXW7-24 contained a 1007 bp deletion (between genomic coordinates chr4:152329725-152330731)

Cells: MCF-10A (Mammary Epithelial Cell Line)
Setup: Timecourse, 2 Weeks, Mutation: FBXW7 (ETG55294) del
Phenotype: cell proliferation
Library: Human Improved Genome-wide Knockout CRISPR Library (CRISPRn, knockout, Cas9)
Format: Pool, negative selection
Genes scored: 17999
Analysis: Z-score based on MAGECK score
Study: Baxter JS (2023), PMID 37866880

Hits (371):
BRF1 CENPM OSGEP PSMB5 INTS11 LONP1 CIAO2B THG1L KIF23 NARS1 TSLIG1 GINS4 TXNL4B PSMA7 CPSF3 PRPF19 RPS8 GMPPB PCYT1A RPAP1 EFL1 DTYMK SARS1 SART3 POLR3H
RPL8 POLR2G RFC5 EEF2 RPS19 PPWD1 ANAPC10 EIF5A NUBP1 SNAPC4 RPL23 EIF4A1 ATP6V1E1 PDPK1 LYRM4 PWP2 POP1 HSPA9 RPL13 WDR18 LSM2 SMU1 SNRNP25 NPLOC4 GMPS
TONSL CENPP PRPF8 SF3B6 SPOUT1 GTF3C5 PHF5A TUBG1 MED18 RPL27A PFDN6 RPP38 RPL37A TIMM10 INTS6 TOP3A METTL16 DTL DDX10 ELP3 NFS1 CIAO3 ESPL1 GPN1 WDR33
TXNL4A PREB HSPD1 TELO2 RPA3 BUD31 AURKB TTC4 PTPMT1 ATP6V1C1 DOHH PRPF38B RPS20 NCAPD2 LSM7 NVL ATP6V1B2 SAMM50 SNAPC2 HJURP CMPK1 DNMT1 MAGOH NHLRC2 FARSA
TIMM9 NIP7 TARS1 RBBP4 DDX55 NOC4L RPL13A PSMA2 RPAIN SNU13 CNOT3 EGFR ALG1L1P SEC13 SSRP1 ABT1 TRMT61A PRPF4 INTS9 NCBP2 TOP2A NOP16 NHP2 QARS1 XPO1
NSMCE2 DDB1 POP7 ANAPC4 UBA2 ZBTB35 WDR7 UBE2L3 RPS3 ATP5F1A EIF4A3 DDX42 IARS2 RRP9 UBE2S CENPO UFD1 ATP6V1F RPS23 ELP5 PRC1 EIF3A RPAP2 POLR2A YJU2
U2AF1 RMI2 POLR2E RPS24 UPF1 UROD CDC7 AHCY MARCHF5 BIRC5 MTBP SSB ANAPC2 WDR24 UBE2N LETM1 DDX20 STRAP PSMB2 MIS12 RPF2 ATP5PB VEZT ADAT2 EIF2S3
VCP RPL19 TRPM7 GEMIN2 THOC2 RPS2 RRP12 SMG6 LIMS1 ELOC USP9X EIF5 SRRT MRE11 DDX52 CENPW KANSL2 MCM3 EIF1 WEE1 CENPQ DDX59 XPO5 PLK1 PAICS
MED21 TXNRD1 URB2 RPL38 RPE RAD9A GTF2E1 SCAF11 DAP3 OPA1 RPL7A DCPS TRA2B FXN PMF1-BGLAP PARS2 ANKRD49 H2AC17 LCE2A TSG101 TCP1 RPL7 TFRC CDK1 DHX9
ADSS2 EXOSC5 GTF2E2 GABPB1 NOC2L MED16 BCL2L2-PABPN1 EIF3E H2AX NDUFAB1 HAUS2 TGS1 RPL34 COPA LSM6 ALG8 TMA16 ITGB1 CNOT2 RNASEH2A PDRG1 SC5D TMEM242 CDT1 MRPS6
BLTP3B UTP11 CD2BP2 KANSL1 RPL35 NUCB2 TUBA1C FPGS ANAPC15 CTR9 MRPS24 ARPP19 TWNK GTF3A HMGN4 MRPS16 POLE2 H3-4 MAP3K7 TRAPPC13 GTF2F1 H2AC12 MRPL45 NARS2 AKR1B15
MED17 SUMO2 LIPT2 PMM2 RSRC2 RPP40 RBBP7 MNT EEF1A1 CDC20 KDM2A TERF1 IER3IP1 BCLAF1 SELENOO CHEK1 SPATA4 EGR2 MPHOSPH6 NUP93 KRTAP5-10 TAF13 HAUS3 C6orf163 RBBP8
GATB DDX23 MTG1 CTDSPL2 FECH KIF11 VTA1 LIG4 USP34 CHD2 FOCAD MYO9B ZNF98 CERS6 CHD1L MRPL30 LCE2D NEK2 ACTR5 9142 MED25 CAND1 IFT80 SKA1 KRTAP4-11
ABCA6 TNFSF8 EED BRD9 CIRSR SPINK4 RAB3GAP1 KCMF1 CD244 RPAP3 FZR1 ACAP2 JKAMP ANKRD36 KCNE3 MYBL1 WASF3 TFCP2L1 PRDX3 STEEP1 KRTAP9-4 NDUFA8 SETDB1 N4BP2L2 PSMD3
CNKSR3 STYX CENPI WDR76 BKGD RBSN CDCA8 RIF1 EFCAB7 ATP5MGL CWF19L2 EOLA1 MAGEA1 AP1B1 WARS2 STK4 H2BC13 AFG1L STK11 IQCN NSUN4
